Set: Pemetrexed_SNU-1
Species: Homo sapiens
Database: Harmonizome dataset Tahoe Therapeutics Tahoe 100M Perturbation Atlas
Description: Pemetrexed perturbation in SNU-1 cell line (Tahoe Therapeutics)
Set type: drug perturbation
Association: gene-drug perturbation associations by differential expression of gene following drug perturbation
Measurement: gene expression by RNA-seq

Increased expression (100):
- HSPA5 (heat shock protein family A (Hsp70) member 5)
- ERO1A (endoplasmic reticulum oxidoreductase 1 alpha)
- TMSB4X (thymosin beta 4 X-linked)
- HSP90B1 (heat shock protein 90 beta family member 1)
- SCD (stearoyl-CoA desaturase)
- KDM3A (lysine demethylase 3A)
- PABPC1 (poly(A) binding protein cytoplasmic 1)
- ZNF292 (zinc finger protein 292)
- ITGB1 (integrin subunit beta 1)
- HNRNPA1 (heterogeneous nuclear ribonucleoprotein A1)
- GOLGA4 (golgin A4)
- EEF2 (eukaryotic translation elongation factor 2)
- EZR (ezrin)
- PGK1 (phosphoglycerate kinase 1)
- PTMA (prothymosin alpha)
- MINDY2 (MINDY lysine 48 deubiquitinase 2)
- FLNB (filamin B)
- NAMPT (nicotinamide phosphoribosyltransferase)
- RNF145 (ring finger protein 145)
- LDHA (lactate dehydrogenase A)
- TXNRD1 (thioredoxin reductase 1)
- HSP90AB1 (heat shock protein 90 alpha family class B member 1)
- XPO1 (exportin 1)
- S100A6 (S100 calcium binding protein A6)
- PPP2R2A (protein phosphatase 2 regulatory subunit Balpha)
- HDLBP (high density lipoprotein binding protein)
- CNOT6L (CCR4-NOT transcription complex subunit 6 like)
- HSPA9 (heat shock protein family A (Hsp70) member 9)
- TXNIP (thioredoxin interacting protein)
- RBM39 (RNA binding motif protein 39)
- JMJD1C (jumonji domain containing 1C)
- GARS1 (glycyl-tRNA synthetase 1)
- NUP58 (nucleoporin 58)
- DSCAM (DS cell adhesion molecule)
- MATR3 (matrin 3)
- APP (amyloid beta precursor protein)
- ZFAND3 (zinc finger AN1-type containing 3)
- ADAM10 (ADAM metallopeptidase domain 10)
- PPP1R15A (protein phosphatase 1 regulatory subunit 15A)
- RPL4 (ribosomal protein L4)
- NCKAP1 (NCK associated protein 1)
- ROCK1 (Rho associated coiled-coil containing protein kinase 1)
- RBPJ (recombination signal binding protein for immunoglobulin kappa J region)
- PTBP2 (polypyrimidine tract binding protein 2)
- RTN4 (reticulon 4)
- CAMTA1 (calmodulin binding transcription activator 1)
- GSK3B (glycogen synthase kinase 3 beta)
- CDC73 (cell division cycle 73)
- TFG (trafficking from ER to golgi regulator)
- BRWD1 (bromodomain and WD repeat domain containing 1)
- ELOVL5 (ELOVL fatty acid elongase 5)
- USP3 (ubiquitin specific peptidase 3)
- CSDE1 (cold shock domain containing E1)
- TMEM41B (transmembrane protein 41B)
- YME1L1 (YME1 like 1 ATPase)
- PRRC2C (proline rich coiled-coil 2C)
- GNPDA1 (glucosamine-6-phosphate deaminase 1)
- PYGB (glycogen phosphorylase B)
- ADAM9 (ADAM metallopeptidase domain 9)
- QKI (QKI, KH domain containing RNA binding)
- AHNAK (AHNAK nucleoprotein)
- MXI1 (MAX interactor 1, dimerization protein)
- EIF4A2 (eukaryotic translation initiation factor 4A2)
- RAD21 (RAD21 cohesin complex component)
- PNISR (PNN interacting serine and arginine rich protein)
- PRPF38B (pre-mRNA processing factor 38B)
- BIRC6 (baculoviral IAP repeat containing 6)
- B2M (beta-2-microglobulin)
- HSPD1 (heat shock protein family D (Hsp60) member 1)
- UBA6 (ubiquitin like modifier activating enzyme 6)
- COG5 (component of oligomeric golgi complex 5)
- RSRC2 (arginine and serine rich coiled-coil 2)
- CALR (calreticulin)
- OGA (O-GlcNAcase)
- UBR5 (ubiquitin protein ligase E3 component n-recognin 5)
- EML4 (EMAP like 4)
- NFAT5 (nuclear factor of activated T cells 5)
- SYNCRIP (synaptotagmin binding cytoplasmic RNA interacting protein)
- DYNC1H1 (dynein cytoplasmic 1 heavy chain 1)
- COPA (coat protein complex I subunit alpha)
- ZEB1 (zinc finger E-box binding homeobox 1)
- SETD5 (SET domain containing 5)
- ANK2 (ankyrin 2)
- NBAS (NBAS subunit of NRZ tethering complex)
- PPP3CA (protein phosphatase 3 catalytic subunit alpha)
- CCNL1 (cyclin L1)
- EIF1 (eukaryotic translation initiation factor 1)
- UBC (ubiquitin C)
- CANX (calnexin)
- RHOA (ras homolog family member A)
- YTHDC1 (YTH N6-methyladenosine RNA binding protein C1)
- UBE2D3 (ubiquitin conjugating enzyme E2 D3)
- ANKRD11 (ankyrin repeat domain 11)
- CYP51A1 (cytochrome P450 family 51 subfamily A member 1)
- SPTAN1 (spectrin alpha, non-erythrocytic 1)
- ABHD12 (abhydrolase domain containing 12, lysophospholipase)
- RLF (RLF zinc finger)
- RPL3 (ribosomal protein L3)
- RAB6A (RAB6A, member RAS oncogene family)
- ADAR (adenosine deaminase RNA specific)

Decreased expression (100):
- RBMS3 (RNA binding motif single stranded interacting protein 3)
- CPED1 (cadherin like and PC-esterase domain containing 1)
- PDE4B (phosphodiesterase 4B)
- B3GALT1 (beta-1,3-galactosyltransferase 1)
- FOXP1 (forkhead box P1)
- PDE4D (phosphodiesterase 4D)
- GLI3 (GLI family zinc finger 3)
- NPAS2 (neuronal PAS domain protein 2)
- NBEA (neurobeachin)
- BMP10 (bone morphogenetic protein 10)
- IMMP2L (inner mitochondrial membrane peptidase subunit 2)
- RPL35A (ribosomal protein L35a)
- NAV2 (neuron navigator 2)
- RPS8 (ribosomal protein S8)
- RPL31 (ribosomal protein L31)
- RPL9 (ribosomal protein L9)
- DIAPH3 (diaphanous related formin 3)
- ACTG1 (actin gamma 1)
- SMC4 (structural maintenance of chromosomes 4)
- EGFR (epidermal growth factor receptor)
- POTEF (POTE ankyrin domain family member F)
- INTS6 (integrator complex subunit 6)
- ALDH1A2 (aldehyde dehydrogenase 1 family member A2)
- ZMYND8 (zinc finger MYND-type containing 8)
- TAS2R14 (taste 2 receptor member 14)
- DPYD (dihydropyrimidine dehydrogenase)
- GLI2 (GLI family zinc finger 2)
- ENOX1 (ecto-NOX disulfide-thiol exchanger 1)
- SLC1A3 (solute carrier family 1 member 3)
- EFNA5 (ephrin A5)
- LOC102724023 (glutamine amidotransferase class 1 domain containing 3B)
- CENPE (centromere protein E)
- CEP112 (centrosomal protein 112)
- BPTF (bromodomain PHD finger transcription factor)
- VIM (vimentin)
- TMSB10 (thymosin beta 10)
- MACROD2 (mono-ADP ribosylhydrolase 2)
- RPS6 (ribosomal protein S6)
- MICAL2 (microtubule associated monooxygenase, calponin and LIM domain containing 2)
- TBCA (tubulin folding cofactor A)
- GCNT1 (glucosaminyl (N-acetyl) transferase 1)
- CRPPA (CDP-L-ribitol pyrophosphorylase A)
- CUX1 (cut like homeobox 1)
- DLG1 (discs large MAGUK scaffold protein 1)
- AEBP2 (AE binding protein 2)
- PDE7B (phosphodiesterase 7B)
- EIF4G3 (eukaryotic translation initiation factor 4 gamma 3)
- MYO5C (myosin VC)
- RFC3 (replication factor C subunit 3)
- TANC2 (tetratricopeptide repeat, ankyrin repeat and coiled-coil containing 2)
- RPL37A (ribosomal protein L37a)
- PRG2 (proteoglycan 2, pro eosinophil major basic protein)
- ITGA10 (integrin subunit alpha 10)
- PPM1L (protein phosphatase, Mg2+/Mn2+ dependent 1L)
- RPS13 (ribosomal protein S13)
- APLF (aprataxin and PNKP like factor)
- COMMD10 (COMM domain containing 10)
- PRUNE2 (prune homolog 2 with BCH domain)
- RPS25 (ribosomal protein S25)
- PKP4 (plakophilin 4)
- PDE10A (phosphodiesterase 10A)
- CCND1 (cyclin D1)
- CENPF (centromere protein F)
- AFG2A (AAA ATPase AFG2A)
- TNFRSF11B (TNF receptor superfamily member 11b)
- AGAP1 (ArfGAP with GTPase domain, ankyrin repeat and PH domain 1)
- GSE1 (Gse1 coiled-coil protein)
- ZSWIM6 (zinc finger SWIM-type containing 6)
- TSC22D1 (TSC22 domain family member 1)
- ZMYM4 (zinc finger MYM-type containing 4)
- RPLP1 (ribosomal protein lateral stalk subunit P1)
- FNIP1 (folliculin interacting protein 1)
- RPS29 (ribosomal protein S29)
- DDAH1 (dimethylarginine dimethylaminohydrolase 1)
- MSRB3 (methionine sulfoxide reductase B3)
- BICD1 (BICD cargo adaptor 1)
- TUBB4B (tubulin beta 4B class IVb)
- NFE2L2 (NFE2 like bZIP transcription factor 2)
- RPS14 (ribosomal protein S14)
- RPS27 (ribosomal protein S27)
- EXOC4 (exocyst complex component 4)
- RPS15 (ribosomal protein S15)
- SCAPER (S-phase cyclin A associated protein in the ER)
- HERC4 (HECT and RLD domain containing E3 ubiquitin protein ligase 4)
- TIAM2 (TIAM Rac1 associated GEF 2)
- CITED2 (Cbp/p300 interacting transactivator with ED-rich tail 2)
- ASCC3 (activating signal cointegrator 1 complex subunit 3)
- RPL34 (ribosomal protein L34)
- N4BP2L2 (NEDD4 binding protein 2 like 2)
- ASPM (assembly factor for spindle microtubules)
- LARGE1 (LARGE xylosyl- and glucuronyltransferase 1)
- HDAC9 (histone deacetylase 9)
- CYB5B (cytochrome b5 type B)
- SCLT1 (sodium channel and clathrin linker 1)
- UNC13A (unc-13 homolog A)
- PRH1 (proline rich protein HaeIII subfamily 1)
- ROCK2 (Rho associated coiled-coil containing protein kinase 2)
- TCF7L2 (transcription factor 7 like 2)
- EBNA1BP2 (EBNA1 binding protein 2)
- PMM2 (phosphomannomutase 2)
